CRCGN010_HEPG2_24H:F08
Homo sapiens, Harmonizome dataset Carcinogenome Chemical Perturbation Carcinogenicity Signatures

DMSO perturbation at 24 h in HEPG2 (Carcinogenome)

Set type: small molecule perturbation
Association: gene-small molecule perturbation associations by differential expression of gene following small molecule perturbation
Measurement: gene expression by L1000 assay

Increased expression (29):
- KDM5A (lysine demethylase 5A)
- MAP7 (microtubule associated protein 7)
- CHMP6 (charged multivesicular body protein 6)
- RPP38 (ribonuclease P/MRP subunit p38)
- NUDT9 (nudix hydrolase 9)
- SATB1 (SATB homeobox 1)
- BACE2 (beta-secretase 2)
- CXCR4 (C-X-C motif chemokine receptor 4)
- IKBKE (inhibitor of nuclear factor kappa B kinase subunit epsilon)
- EVL (Enah/Vasp-like)
- GSTZ1 (glutathione S-transferase zeta 1)
- TIAM1 (TIAM Rac1 associated GEF 1)
- AMDHD2 (amidohydrolase domain containing 2)
- HDGFL3 (HDGF like 3)
- GPER1 (G protein-coupled estrogen receptor 1)
- PRR15L (proline rich 15 like)
- CCNF (cyclin F)
- NOSIP (nitric oxide synthase interacting protein)
- PMM2 (phosphomannomutase 2)
- CYCS (cytochrome c, somatic)
- SHC1 (SHC adaptor protein 1)
- KLHL9 (kelch like family member 9)
- CXCL2 (C-X-C motif chemokine ligand 2)
- CHN1 (chimerin 1)
- SFTPB (surfactant protein B)
- CCL21 (C-C motif chemokine ligand 21)
- GSK3B (glycogen synthase kinase 3 beta)
- DIPK1A (divergent protein kinase domain 1A)
- GARRE1 (granule associated Rac and RHOG effector 1)

Decreased expression (25):
- ADI1 (acireductone dioxygenase 1)
- PLEKHJ1 (pleckstrin homology domain containing J1)
- FASTKD5 (FASTK mitochondrial RNA regulator 5)
- NUP85 (nucleoporin 85)
- CCDC86 (coiled-coil domain containing 86)
- LDHD (lactate dehydrogenase D)
- IDH1 (isocitrate dehydrogenase (NADP(+)) 1)
- TRIB3 (tribbles pseudokinase 3)
- KDM3A (lysine demethylase 3A)
- TARBP1 (tRNA guanosine 2 -O-methyltransferase TARBP1)
- DNAJA3 (DnaJ heat shock protein family (Hsp40) member A3)
- SLC35F2 (solute carrier family 35 member F2)
- MAPK13 (mitogen-activated protein kinase 13)
- PCNA (proliferating cell nuclear antigen)
- TLCD3A (TLC domain containing 3A)
- GLOD4 (glyoxalase domain containing 4)
- GNAS (GNAS complex locus)
- CCNH (cyclin H)
- FIS1 (fission, mitochondrial 1)
- SCCPDH (saccharopine dehydrogenase (putative))
- TP53BP2 (tumor protein p53 binding protein 2)
- ACSF2 (acyl-CoA synthetase family member 2)
- HABP4 (hyaluronan binding protein 4)
- CSK (C-terminal Src kinase)
- TBCCD1 (TBCC domain containing 1)
